Organism: Mus musculus
Source: Enrichr library RNAseq Automatic GEO Signatures Mouse
Set type: genes differentially expressed between conditions of a GEO RNA-seq study

Up-regulated or higher (250):
Abca1, Actb, Actg1, Actr3, Adam19, Adam8, Add3, Adgrg5, Ahnak, AIM1, Aldoa, Ankrd44, Anxa11, Anxa2, Anxa6, Arg1, Arhgef1, Arl4c, Arl5a, Arpc5, Asf1b, Atp2b1, Bltp3b, Calm1, Camk2d,
Camk4, Capg, Capn1, Capn2, Card11, Cast, Castor1, Ccr2, Ccr8, Cd28, Cd52, Cd53, Cdc42, Cdc42se1, Cdkn2c, Chd7, Cish, Cldnd1, Cmtm6, Cnn2, Cotl1, Cxcr6, Cyba, Cysltr1, Cytip, Cyth1,
Ddit4, Degs1, Dennd1c, Emb, Eno1, Eno1b, Ero1a, Esyt1, Ets1, Evl, Faah, Fgl2, Fhl2, Flna, Flt3l, Fmnl1, Fnbp1, Foxn2, Gadd45g, Galnt6, Gata3, Glipr2, Gm11868, Gm13456, Gm15459,
Gm6637, Gnb4, Gpr183, Gpr65, H2ax, Hif1a, Hmgb2, Homer2, Hs3st3b1, Hsp90b1, Hyou1, Icos, Id2, Ifi27, Ifi30, Ifitm1, Ikzf2, Ikzf3, Il13, Il18r1, Il27ra, Il2rb, Il2rg, Il9r, Inpp4b,
Irf2bpl, Itgae, Itgal, Itgb2, Itgb3, Itgb7, Itk, Itm2b, Itpr2, Jag1, Jak2, Klf6, Laptm5, Lbh, Lgals1, Lgals3, Lgmn, Lif, Lmo4, Lpar6, Lpcat3, Lpxn, Lrp10, Lta, Ltb,
Ly9, M6pr, Maf, Maged1, Man2a1, Map4, Mbnl1, Mdfic, Mfge8, Mllt6, Mrpl48-ps, Msn, Psap, Myl12a, Myl12b, Myo1f, Myo6, Naip1, Ndfip1, Niban1, Nipal1, Nlrc3, Nr3c1, Nt5e, Osbpl3,
Osm, Pdcd1, Pdia3, Pea15a, Pfkp, Pfn1, Ggt1, Pitpnm1, Pkp3, Pld3, Plec, Plin3, Plscr1, Ppp1r18, Prelid1, Prelid2, Prkcq, Prr13, Ptpn13, Ptpn22, Pxdc1, Rab19, Rab27b, Rara, Rarg,
Rasgrp1, Rbl2, Rcbtb2, Reep5, Rftn1, Rgs1, Rhof, Rinl, Zfp36, Rnf43, Rora, Rps6ka3, Rrm2, Rxra, Samhd1, Sdf4, Sec14l1, Selplg, Sema4a, Septin11, Septin8, Serpinb6a, Sesn3, Sh2d2a, Sh3bgrl2,
She, Shisa5, Skap1, Slc16a3, Slc25a24, Slc37a3, Slc38a4, Slfn2, Smg7, Sp4, St6gal1, Stab2, Stim1, Stk17b, Stk40, Sytl2, Tcf19, Tdg-ps, Tdg-ps2, Tesc, Tgfbr2, Tiam1, Tirap, Tlr1, Tmem154,
Tmem9b, Tmsb4x, Tnfrsf18, Tnfrsf25, Tnfrsf9, Tox, Tox2, Lcp1, Tpm1, Tpm4, Traf3ip2, Trgc4, Trgv1, Trim26, Tuba1c, Txk, Vasp, Vim, Vsir, Wdr1, Ywhaz, Zap70, Zbtb16, Zfp36l1

Down-regulated or lower (250):
A930003A15Rik, Actn1, Adam2, Adgrg1, Adgrg3, Afap1l1, Aff3, Aldh1b1, Alg8, Als2, Angpt1, Angptl2, Angptl4, Anks1, Anp32e, Aopep, Apex1, Aqp11, Arpp21, Ass1, Atp13a2, B4galt4, Bace1, Bahcc1, BC035044,
Bcl11a, Bcl2l14, Bcr, Bex6, Bivm, Bpifc, Brd3, Bst1, Btk, Camk2a, Capn5, Ccnd1, Cd93, Cdk6, Cdv3, Chdh, Chlsn, Cldn2, Clic4, Cnn3, Colq, Cpa3, Csrp1, Ctse, Cttn,
Cxcr4, Dapk1, Deptor, Desi1, Dgcr6, Dgke, Drc7, Eef2k, Emilin1, Emilin2, Endou, Epb41l4b, Ephb2, Erdr1x, Etv6, Evpl, Fads2, Fam117a, Fam169b, Fasl, Fbp1, Fgd2, Fgf3, Frmd6, Fscn1,
Fth1, Gfi1b, Gfra1, Gimap6, Gmfg, Gmpr, Gpr132, Gpx1, Gyg1, Gzma, H2-DMa, Hbb-bt, Hhex, Hibadh, Hif3a, Hmga1, Homer3, Hsdl1, Idh2, Ift57, Il4ra, Impdh2, Irag2, Itga9, Itm2a,
Khdc1a, Mpp1, Lck, Lrrc4c, Lta4h, Ly6d, Lyl1, Lynx1, Macroh2a1, Map3k20, Marcks, Marcksl1, Mbtd1, Mcoln2, Mdga1, Mettl6, Micall2, Milr1, Mns1, Mgat1, Mpl, Mpo, Mpzl2, Mrpl38, Mtf2,
Myb, Mycn, Myl10, Myl4, Mzb1, Ncf1, Ncf2-rs, Ndufa12, Nfe2, Nme4, Nnt, Myc, Nopchap1, Notch1, Notch3, Nrgn, Nt5c2, Oaz2, Osbpl1a, Palm, Patz1, Pde4d, Pdgfrb, Pdia5, Pdxk,
Pgls, Pik3ip1, Pak1, Plac8, Plcg2, Pld4, Plekha7, Plppr3, Pomgnt2, Ppt1, Prcp, Prodh, Prr5, Prss57, Ptcra, Ptgr1, Ptk7, Ptp4a3, Ptpre, Ptprf, Ptprn, Pus7, Qsox2, Rab31, Rab44,
Rabgap1l, Rag1, Rag2, Ramp1, Rcc2, Repin1, Ripor1, Rnf157, RP24-502D8.3, Runx1, Sell, Serpinb1a, Serpinf1, Sh2b2, Sh3bgrl, Slamf6, Slc16a5, Slc25a12, Slc26a11, Slc68a1, Slco4a1, Smim5, Snx9, Spi1, Spib,
Spint2, Spns2, Sqle, Sstr2, Stat5a, Stmn1, Syk, Tacc2, Tasl, Tbc1d9b, Tbxa2r, Tcf12, Tcf3, Tdg, Tedc1, Thbd, Themis2, Tifa, Tifab, Tkt, Tle3, Tm6sf1, Tmem108, Tmem121, Tmem131,
Tmem176b, Tnfrsf8, Trbc2, Trbv13-2, Trgc2, Trim16, Trim28, Trim55, Tsc22d1, Tspan13, Tspan2, Tspan3, Tspan9, Tuba4a, Uaca, Ubash3a, Uck2, Unc93b1, Wdr12, Xrcc6, Ybx3, Zeb2, Zfp385a, Zfp609, Zfp704

Set: Adaptive Choice Controlled E-Id GSE95337 1
Study: GSE95337
